CPC011 VCAP 24H-alprazolam-10.0
Homo sapiens, Enrichr library LINCS L1000 Chem Pert

Set type: genes differentially expressed after treatment with a drug or compound
Resource: https://clue.io/

Up-regulated or higher (37):
ALDOB, ATP2B1, BAX, CALM1, CCDC85B, COPS8, DDB2, DNMT3L, DYRK2, EI24, EZH1, F7, FAM149B1, FAM153A, FAS, FRMD4B, FRMPD4, FRS2, FZD9, GGCX, GRIK2, H2AX, HCG4B, HLA-DMA, IMPDH1,
LINC01565, LINC03124, MACROH2A1, NOTCH1, P4HA2, PACSIN3, PKP3, PRDM16, SPACA9, SPAG7, TAX1BP1, UBL4A

Down-regulated or lower (71):
ABCC6, ADGRE3, ADRB2, AKR7A3, AKT1, ANAPC5, ANKRD12, APEH, ASGR1, ATP5MG, ATP6V1D, AURKA, B3GALT1, BCL6, BZW1, C2orf68, CALU, CAPZB, CASKIN2, CCHCR1, CCNH, CD81, CETN3, CLIC3, CLN3,
CRK, CSNK1G1, DCAF6, EED, EFCAB14, EFHD1, EHD2, EP300, EPS8L2, ESR1, FAM50A, FOLH1, FTCD, GFER, GOLGB1, GPATCH1, GUF1, HIF1A, HNRNPH2, IER3IP1, ITCH, LOC100170939, MACF1, METTL4, MSH6,
NIPSNAP1, NOC2L, NR4A2, NUP133, PAK4, PLEKHH3, PODNL1, PRKACA, PSMG1, PTMA, RFX5, RGS10, RPAP1, RPL39L, RRP8, SMNDC1, TENT4A, TRAM2, TUBB6, UBE3B, UBE3C
